CPC006 MCF7 6H-bms-754807-10.0
Homo sapiens, Enrichr library LINCS L1000 Chem Pert

Set type: genes differentially expressed after treatment with a drug or compound
Resource: https://clue.io/

Up-regulated or higher (109):
ABCC10 ADCY2 ADH5 AGK AICDA AKAP13 AMDHD2 AMELY ANAPC5 AP3S2 APMAP ARAP2 ARHGEF17 ARID4B ARID5B ARL2BP ATP2C1 B3GALT1 BCAP29 BHLHE40 BLOC1S1 BMP7 BNC2 C1orf54 CAMK2B
CAPN1 CAPN10 CARMIL1 CASKIN2 CBLL1 CCDC40 CCL5 CCND2 CCZ1 CD40 CD81 CDC42EP1 CENPN CLASP2 CLEC4A CLPP COA1 COCH CRYZ CSNK2A1 CTDSP2 CTSZ CUL5 CYBB CYLD
DACT1 DBP DPYD DR1 DSP DUSP7 EBP EDAR EHMT1 EI24 ELK4 ELP4 EPS15 ERAP1 ERG28 ESR1 FAM182B FAM184A FBXO11 FDFT1 FRS2 FUBP1 GARRE1 GAS7 GGCX
GPATCH3 GPER1 GPR137 GRIN2A GTF2H3 HCCS HESX1 HIGD1B HIGD2A HLA-DRA HNRNPH2 HTRA2 ICAM2 IL15 KIAA0753 LINC03124 LOC440434 LSR MVB12B NOL3 NPRL3 OXCT1 PSMB10 SKIC2 SOS2
SPAG7 STK39 SYNE2 TAF1A TLCD3A TMEM230 TP53 UBR5 USP14

Down-regulated or lower (49):
CENPC, FNBP1, ALDH3A2, PDCL, COPB2, HLTF, ACO2, COL4A3, HTR3A, CTBP2, HLF, ARMH3, ICAM3, CMPK1, EML3, L1CAM, NOTCH1, AKR1B1, CASKIN2, CACYBP, BEX4, HEBP1, RITA1, NABP2, CA12,
IGHM, IFNA14, CPNE3, ATP6V1D, ARHGAP28, GRK4, PLXND1, CCDC91, ZNF821, PPP4C, CPOX, KLHL21, TIPARP, CBFA2T2, CTNNA1, NR2E3, CYLD, CDH6, HLA-B, CDC40, GIP, GUCY1A2, HFE, GOSR2
